Nt Traf3 Ko P100 GSE147767 2
Mus musculus, Enrichr library RNAseq Automatic GEO Signatures Mouse

Study: GSE147767
Set type: genes differentially expressed between conditions of a GEO RNA-seq study

Up-regulated or higher (250):
1700012B09Rik, Abcb1a, Abhd2, Actr3b, Adam12, Adam8, Adamts13, Adamts4, Adgrf5, Adtrp, Aif1l, Akp3, Alg6, Alox12e, Ano1, Aoc1, Arl6ip5, Arnt2, Art2a, Atg4a, Atp10b, Atp6-ps, Azin2, B2m, Bahcc1,
BC021614, BC064078, Bcl2a1a, Bcl2a1b, Bcl2a1d, Bhlhe41, Blk, Blnk, Bmp2k, C1qtnf6, Cacna1b, Casp3, Ccdc33, Ccl5, Cd74, Cd82, Cdh15, Cdhr1, Chadl, Clca3a2, Cldn13, Clec2d, Clic4, Cntn1, Col4a1,
Col6a3, Cripto, Csf2rb2, Ctsc, Ctss, Cxcl10, Cxcl11, Dclk1, Ddr2, Dpysl3, Dram1, Dsg1a, Dtx3l, Ecm1, Ecscr, Edn1, Epb41l2, Epha6, Erhrt-ps, Exoc3l4, Extl1, Fam167a, Fam20a, Fam53b, Fbxo32,
Fcgbp, Foxn1, Foxs1, Fut7, Gabrp, Gadd45a, Gbp4, Gdf5, Ggt6, Gja4, Gjb2, Gjb5, Glipr2, Gm11218, Gm6637, Gm8893, Gpr132, Gpr15lg, Gsap, H1f8, H2-Aa, H2-Ab1, H2-DMb1, H2-Ea, H2-Eb1,
H2-K1, H2-M2, H2-Oa, H2-Q2, H2-Q6, H2-Q7, H2-T27, Icam1, Ifngr1, Igkc, Il18r1, Il18rap, Il1r1, Il1rn, Il4i1, Il5ra, Il7, Ip6k3, Islr, Itga2, Jak2, Kctd12, Kif21b, Klhl38, Klrb1f,
Kndc1, Krt14, Krt16, Krt17, Krt42, Krt90, Lcp2, Ldhb, Lipg, Lrp4, Ltc4s, Ly75, Madcam1, Maf, Mall, Mamstr, Lpcat4, Mmp9, Mob3a, Mylk, Myo1b, Myom2, Ncf1, Nckap5, Nebl,
Nfe2l3, Nfkbie, Nlrc5, Nlrp3, Nup62cl, Nutm1, Obscn, Parp14, Pcdh18, Pdcd5-ps, Pde2a, Pdgfrl, Pglyrp1, Pglyrp2, Piwil4, Pkd1l1, Pla2g2f, Plb1, Plek2, Plekhs1, Plxnd1, Prag1, Prdm11, Psmb10, Psmb8,
Psmb9, Rab20, Rac2, Radil, Rapsn, Relt, Rgs12, Rigi, Rnf19b, Robo1, Robo2, RP23-41B18.5, Rrad, Rspo1, Rtn4r, Rtp4, S1pr2, Sack1a, Samd14, Samsn1, Scn11a, Scube3, Sema4c, Serpina1a, Serpina1b,
Serpina1c, Serpina1d, Serpina1e, Serpina3f, Serpina3g, Serpinb1a, Sh2d4a, Sh2d4b, Sh3kbp1, Sirpa, Slamf8, Slc13a2, Slc1a5, Slc28a2, Slc30a2, Slc6a4, Slc7a4, Slco1a5, Slco2a1, Slco3a1, Slitrk6, Smpdl3b, Snx20, Sorcs1, Spata31e2,
Spib, Spn, Sting1, Stra6, Strip2, Susd2, Tbc1d4, Tcf7, Tcp11, Tgfb2, Tmem229b, Tnc, Tnfsf4, Traf1, Traf3, Trim47, Ttyh2, Ubd, Ucma, Vash2, Vcam1, Wdfy4, Zbp1, Zbtb46, Zbtb7c

Down-regulated or lower (250):
Sel1l3 Trpv4 Kpna2-ps Slc27a1 Fam174c Ppcdc Uap1l1 Daam2 Dsc2 Slc37a2 Eps8l1 Adamts10 Zfp579 Apln Map4k2 Lama5 Cuedc1 Rara Zfp804a Stxbp6 Slc22a4 Klf2 Fmo2 Insl3 Hspa12a
Col4a6 Itih4 Sned1 Zfp804b Adamtsl1 Preb Spns2 GM10800 GM10718 Aff3 Smad6 Sorl1 Pisd-ps1 Galc Kcnj2 Mapre3 Rapgef3 Gas6 Elavl4 Id1 Pip5k1b Hdac7 Epha5 Sh3tc1 Slc8b1
Cavin2 Kcnb1 Tmem252 Gm7694 2610528J11Rik Thrb Tmem125 Dysf Cracr2b Tigit Wnt7a Tmem108 Man1c1 Dock8 Nr3c2 Bmp7 Kank3 Atp6v1b1 Nek8 Comp Stc2 Slurp2 Mcam Klhl4 Sema3f
Fgf1 Camk1 Cdc25b Insig1 Wnt9a Tfcp2l1 Crb3 Fosb Sohlh1 Aox1 Ypel3 Aqp1 Necab1 Pitpnm3 Mafb Elavl3 Fhl1 Itga7 Rorc Card19 Bcl2l1 Per3 Megf6 Inmt Adgra2
Nptxr Mtus1 Gdpd2 Porcn Nt5dc3 Hs6st2 Ephb6 Fst Sorbs3 H4c16 Slc17a9 Rims2 Itga10 Cib3 Odad1 AC149090.1 Por Dbp Spo11 Dmpk Ltbp3 Map3k1 Tns2 St3gal4 Lrrc71
Rbm47 Mgp Bend5 Clmn Nos1ap Upf3b Pdzd7 Dusp1 TAZ Tspan5 Arhgap18 Snx21 Nabp1 Cirbp Map3k12 Nol4l Ppox Padi1 Phlda2 Aldh3b1 Gprasp1 P3h2 Elf3 Plk3 Bcl6
Acbd4 Rasa4 Tmem267 Ttll10 Tns1 Ints6l Tmc8 Zfp503 Trdc P4ha2 Mocs1 Gigyf1 Sec31b Cdc42bpg Arrdc3 Gdi1 Glt1d1 Dusp6 Lpl Eps8 Lrrn4cl Phgr1 St3gal5 Kdm6b Fam227a
Vsig10 Shank2 Spry2 Bmp4 Pde4d S100a7a Gm20422 Elovl1 Cpeb4 Pank1 Ubxn11 Pgm5 Cln3 Cadm1 Msx2 Brsk1 Dtna Brinp2 Mme Lynx1 Ccdc9b Ncam1 Tspan4 Depp1 Polm
Ccdc163 Upk3bl Scnn1a Slc29a4 Ggta1 Entrep1 Gm17455 Ptges Tle2 Clcf1 Ppp1r15a Slc4a3 Phf1 Mtrnr2l7 Cyp2b19 Muc4 Vsir Zfp462 Rgl2 Galnt15 Dynlt1c Dhcr7 Lbp Akap8l Drc10
Cldn34b1 Abtb1 Unc13a Rassf4 Syngr1 Amt Plcg2 Kif26a Plcd3 Ntn1 Klhl17 Acss3 Cdh13 Stard13 Ulk3 Nr2f1 Sfi1 Aebp1 Ifit2 Fam193b Slc45a4 Slc6a8 Acer1 Twist2 Disp2
